BRD-K21680192_mitoxantrone_LNCAP_3_h_1.11_um
Homo sapiens, Harmonizome dataset LINCS L1000 CMAP Signatures of Differentially Expressed Genes for Small Molecules

Set type: small molecule perturbation
Association: gene-small molecule associations by differential expression of gene following small molecule perturbation
Measurement: gene expression by L1000 assay

Increased expression (28):
1060P11.3, ADO, AK1, ANKRD10, ATF5, CARMIL1, CDKN1A, COQ8A, CXCL8, CXCR4, EIF5A, FAS, FBLN1, G0S2, GSTP1, LSM5, MXRA5, NOTCH1, NR4A2, PKIA, PMAIP1, RPS27L, S100A9, SFRP4, STS,
UCP2, YWHAE, ZMAT3

Decreased expression (46):
- GATA2 (GATA binding protein 2)
- SERPINA1 (serpin family A member 1)
- PTX3 (pentraxin 3)
- MYC (MYC proto-oncogene, bHLH transcription factor)
- EFNA1 (ephrin A1)
- TUBA4A (tubulin alpha 4a)
- HERPUD1 (homocysteine inducible ER protein with ubiquitin like domain 1)
- PCK1 (phosphoenolpyruvate carboxykinase 1)
- STC2 (stanniocalcin 2)
- EDN3 (endothelin 3)
- UGCG (UDP-glucose ceramide glucosyltransferase)
- KIF20A (kinesin family member 20A)
- PSRC1 (proline and serine rich coiled-coil 1)
- IGFBP5 (insulin like growth factor binding protein 5)
- DDIT4 (DNA damage inducible transcript 4)
- TSC22D1 (TSC22 domain family member 1)
- SMAD3 (SMAD family member 3)
- AMD1 (adenosylmethionine decarboxylase 1)
- ADM (adrenomedullin)
- PRR15L (proline rich 15 like)
- CCNF (cyclin F)
- BHLHE40 (basic helix-loop-helix family member e40)
- MAT2A (methionine adenosyltransferase 2A)
- SERPINB2 (serpin family B member 2)
- IGLJ3 (immunoglobulin lambda joining 3)
- CTSZ (cathepsin Z)
- TSC22D3 (TSC22 domain family member 3)
- AGAP1 (ArfGAP with GTPase domain, ankyrin repeat and PH domain 1)
- PEG10 (paternally expressed 10)
- MAP7 (microtubule associated protein 7)
- ARID5B (AT-rich interaction domain 5B)
- IGF1R (insulin like growth factor 1 receptor)
- TRIB3 (tribbles pseudokinase 3)
- CLDN3 (claudin 3)
- ANXA1 (annexin A1)
- HILPDA (hypoxia inducible lipid droplet associated)
- SLC5A3 (solute carrier family 5 member 3)
- RND3 (Rho family GTPase 3)
- H1-0 (H1.0 linker histone)
- PIP5K1B (phosphatidylinositol-4-phosphate 5-kinase type 1 beta)
- NPTX2 (neuronal pentraxin 2)
- TNS3 (tensin 3)
- DKK1 (dickkopf Wnt signaling pathway inhibitor 1)
- JCHAIN (joining chain of multimeric IgA and IgM)
- PON3 (paraoxonase 3)
- SNAI2 (snail family transcriptional repressor 2)
